Set: triflusal-1717
Species: Homo sapiens
Database: Harmonizome dataset CMAP Signatures of Differentially Expressed Genes for Small Molecules
Set type: small molecule perturbation
Association: gene-small molecule associations by differential expression of gene following small molecule perturbation
Measurement: gene expression by microarray

Increased expression (99):
MCC, SCN5A, GK, SRD5A1, CACNG4, ATG12, KIFC3, SPTAN1, ATXN2, ZKSCAN1, MYL10, PRIM2, CDC25C, MRPL35, ZNF79, CLTCL1, BICDL1, EXTL3, TMPRSS15, RNF2, BPNT2, TMED1, TLE3, PAFAH1B3, MAFB,
ABL2, SIGLEC7, TNFRSF21, RPS6KA4, HNF1A, PIAS4, DCTN1, SCARB2, TBXA2R, CNTN1, NLE1, NOC4L, CD5, MECP2, MTERF4, ACP5, LRRC61, KCNN2, PARD3, ANKMY1, CDK5, MUL1, RBM10, CREB3, ZNF589,
NAB2, APOL6, BIN1, HIF1AN, TAP2, DUS2, SLC6A8, RNF170, ADD2, UBE2D2, SOX12, MED18, SENP3, S100A12, MTMR2, KIF5C, LMO3, PIK3C2B, RUSF1, MINK1, SMARCA5, ZNF500, DGAT1, NIPAL2, NDRG2,
PLXNA1, MINDY1, PTPN18, IFITM3, STK25, CBX6, GYPB, QPCT, POM121L2, IFIT2, FEZ2, KPTN, ACTR8, FASTK, STAT6, CD84, SALL2, TCF3, GPR63, MKS1, GATD3, BSCL2, SAP30, CDK2AP1

Decreased expression (98):
ACP2 ACP6 ACTN4 AKT1 ALS2CL ARHGEF10L ATG2A ATP13A1 AUNIP BANP BRPF1 CAMTA2 CARD9 CCDC25 CCDC86 CD151 CER1 CHORDC1 CHST10 CLCN6 CNOT6 CRYL1 CSF2RB CSTF3 CWC25
DDB1 DDX54 DGLUCY DIXDC1 DOK2 DRD5 DYNC1H1 ELSPBP1 ENC1 ERBIN ERF FAM53C FOCAD FPGS GTF2F2 GUSBP3 HCAR3 IL2RG MACROD1 MICB MINDY3 MPP3 MTHFS MYH9 NAA50
NACA4P NECAP2 NIP7 NOD1 NSUN3 NT5E OR7E156P OVGP1 PAQR3 PFKFB3 PHLDA2 PHLPP1 PIP5K1C PLOD1 POTEKP PRMT3 PRRC1 PSKH1 PTBP2 PTPN4 RBM47 RCBTB1 RCC1L RGS13 RRN3
SART1 SCYL2 SEC61B SELP SLC16A10 SMU1 STAG3L1 SUZ12P1 TM6SF1 TMEM183A TMEM214 TOM1L1 TOMM34 TOPORS TPCN1 TPX2 TUBA3D TYW2 UBQLN4 VCPKMT WASHC5 WDR91 ZNF8
